Organism: Homo sapiens
Source: Harmonizome dataset Tahoe Therapeutics Tahoe 100M Perturbation Atlas
Set type: drug perturbation
Association: gene-drug perturbation associations by differential expression of gene following drug perturbation
Measurement: gene expression by RNA-seq

Increased expression (100):
EEF2, MDM2, HSP90AB1, POLR2A, EPB41L2, PCBP2, NAP1L1, ASCC3, TEAD1, TNFRSF10B, ARID4B, FNDC3B, DIAPH3, PTPRG, RRM2B, FLNA, REV3L, RPSA, PPP1R15A, TIGAR, PRRC2B, HLA-A, CAMTA1, KRR1, FBXW7,
HNRNPA2B1, KDM6A, TRIO, CALR, RPL13A, ERC1, OLA1, CANX, PTPRK, LARGE1, DDB2, DDX5, MKLN1, COL27A1, ABTB2, RBPJ, EXOC4, WDR43, HNRNPU, EEF1G, SLC5A3, NCOA2, SRPK2, EIF4A1, HMGA2,
OSBPL8, OGA, FBXO22, HNRNPA1, ARHGAP21, HSP90AA1, XPC, CNOT1, PABPC1, VAV2, SLC9A1, EEF1D, ETV6, POU2F1, TRAPPC9, LPP, DIAPH1, NAMPT, HDAC9, RPL35A, ZMAT3, HERC4, GLS2, HMGB2, PTMA,
APLP2, APP, DNAJC5, PDIA3, TAF3, KDM4C, ANKRD12, NSUN6, SUPT5H, MRPS6, DYNC1H1, EPS8, YTHDC1, ZNF37A, NDUFAF6, POLH, KDM3A, CADM1, TOP1, RPS11, ACTN1, RSRC2, RPL37, FUS, USP9X

Decreased expression (100):
- ACTG1 (actin gamma 1)
- ITGB1 (integrin subunit beta 1)
- DLC1 (DLC1 Rho GTPase activating protein)
- GAPDH (glyceraldehyde-3-phosphate dehydrogenase)
- JMJD1C (jumonji domain containing 1C)
- SERPINE1 (serpin family E member 1)
- ABL2 (ABL proto-oncogene 2, non-receptor tyrosine kinase)
- ZEB1 (zinc finger E-box binding homeobox 1)
- NAV3 (neuron navigator 3)
- MT2A (metallothionein 2A)
- SMURF2 (SMAD specific E3 ubiquitin protein ligase 2)
- STC1 (stanniocalcin 1)
- IGF2BP2 (insulin like growth factor 2 mRNA binding protein 2)
- SMYD3 (SET and MYND domain containing 3)
- C2CD2 (C2 calcium dependent domain containing 2)
- EXT1 (exostosin glycosyltransferase 1)
- TXNRD1 (thioredoxin reductase 1)
- MCTP1 (multiple C2 and transmembrane domain containing 1)
- ETS1 (ETS proto-oncogene 1, transcription factor)
- USP34 (ubiquitin specific peptidase 34)
- UPP1 (uridine phosphorylase 1)
- ELL2 (elongation factor for RNA polymerase II 2)
- FRMD4A (FERM domain containing 4A)
- SEMA3A (semaphorin 3A)
- SBF2 (SET binding factor 2)
- AKAP12 (A-kinase anchoring protein 12)
- PHC2 (polyhomeotic homolog 2)
- CAPRIN2 (caprin family member 2)
- RASA2 (RAS p21 protein activator 2)
- TFPI (tissue factor pathway inhibitor)
- ARHGAP22 (Rho GTPase activating protein 22)
- GLRX (glutaredoxin)
- SP100 (SP100 nuclear body protein)
- TMEM156 (transmembrane protein 156)
- AHNAK (AHNAK nucleoprotein)
- RPS2 (ribosomal protein S2)
- CTTNBP2NL (CTTNBP2 N-terminal like)
- TPD52 (tumor protein D52)
- CAPN2 (calpain 2)
- CAPZA1 (capping actin protein of muscle Z-line subunit alpha 1)
- POTEF (POTE ankyrin domain family member F)
- PALM2AKAP2 (PALM2 and AKAP2 fusion)
- CREB5 (cAMP responsive element binding protein 5)
- STAT1 (signal transducer and activator of transcription 1)
- UAP1 (UDP-N-acetylglucosamine pyrophosphorylase 1)
- AGO2 (argonaute RISC catalytic component 2)
- RTN4 (reticulon 4)
- BIRC2 (baculoviral IAP repeat containing 2)
- TMEM41B (transmembrane protein 41B)
- SPRY4 (sprouty RTK signaling antagonist 4)
- VPS13B (vacuolar protein sorting 13 homolog B)
- CALU (calumenin)
- NFKBIZ (NFKB inhibitor zeta)
- FKBP15 (FKBP prolyl isomerase family member 15)
- CDCP1 (CUB domain containing protein 1)
- HSPA5 (heat shock protein family A (Hsp70) member 5)
- SPRED2 (sprouty related EVH1 domain containing 2)
- ADNP (activity dependent neuroprotector homeobox)
- PRKRIP1 (PRKR interacting protein 1)
- LRBA (LPS responsive beige-like anchor protein)
- TTR (transthyretin)
- CDC42BPA (CDC42 binding protein kinase alpha)
- MAP4K5 (mitogen-activated protein kinase kinase kinase kinase 5)
- GLIPR1 (GLI pathogenesis related 1)
- FOSL1 (FOS like 1, AP-1 transcription factor subunit)
- MAST4 (microtubule associated serine/threonine kinase family member 4)
- ERO1A (endoplasmic reticulum oxidoreductase 1 alpha)
- DDX50 (DExD-box helicase 50)
- RBM39 (RNA binding motif protein 39)
- MAPK8 (mitogen-activated protein kinase 8)
- JUN (Jun proto-oncogene, AP-1 transcription factor subunit)
- MTDH (metadherin)
- SGMS2 (sphingomyelin synthase 2)
- SHANK1 (SH3 and multiple ankyrin repeat domains 1)
- TOMM34 (translocase of outer mitochondrial membrane 34)
- EIF2AK2 (eukaryotic translation initiation factor 2 alpha kinase 2)
- ANK2 (ankyrin 2)
- NF1 (neurofibromin 1)
- ADTRP (androgen dependent TFPI regulating protein)
- ARHGEF12 (Rho guanine nucleotide exchange factor 12)
- TM4SF19 (transmembrane 4 L six family member 19)
- EMP1 (epithelial membrane protein 1)
- RNF168 (ring finger protein 168)
- RAB10 (RAB10, member RAS oncogene family)
- ANKRD17 (ankyrin repeat domain 17)
- PUM2 (pumilio RNA binding family member 2)
- H1-4 (H1.4 linker histone, cluster member)
- FHL2 (four and a half LIM domains 2)
- RPL7A (ribosomal protein L7a)
- ABL1 (ABL proto-oncogene 1, non-receptor tyrosine kinase)
- CDK17 (cyclin dependent kinase 17)
- PDS5A (PDS5 cohesin associated factor A)
- HSPA9 (heat shock protein family A (Hsp70) member 9)
- DST (dystonin)
- CMSS1 (cms1 ribosomal small subunit homolog)
- FEZ2 (fasciculation and elongation protein zeta 2)
- TUT4 (terminal uridylyl transferase 4)
- PLAUR (plasminogen activator, urokinase receptor)
- AP2B1 (adaptor related protein complex 2 subunit beta 1)
- RIPK2 (receptor interacting serine/threonine kinase 2)

Gene list: Doxorubicin (hydrochloride)_RKO
Doxorubicin (hydrochloride) perturbation in RKO cell line (Tahoe Therapeutics)
